Organism: Homo sapiens
Source: Enrichr library RNAseq Automatic GEO Signatures Human
Set type: genes differentially expressed between conditions of a GEO RNA-seq study

Up-regulated or higher (250):
ITGA4, RIMBP3, AGTRAP, RNASET2, RP11-530N7.2, MMP2, ASAP1, AP000769.1, LYZ, HDAC4, RAB7B, SNTB1, CAT, CEACAM6, SHISA2, TF, LDHAP2, KDM1B, ELANE, BTG1, ANKRD30BL, NDRG1, ERLIN1, TRIQK, JDP2,
TASL, NFAM1, DDIT3, MPO, HLA-V, CTSG, CEBPE, YPEL2, EAF2, DUSP16, SERPINB1, RASSF4, SLC22A15, PRSS57, TTN, NPIPB9, CFAP44, DENND1A, AGRN, PPIC, TGM5, BPI, INSR, PRTN3, CTD-2207O23.3,
MMP17, PNRC1, DGKG, LIN7A, CEBPD, POTEM, AC026348.1, SEC24D, P2RY8, RIMBP3B, ZNF853, NCF2, ARL11, DENND11, DNAJB9, MT-ATP6, LY75-CD302, EVI2B, MLC1, ATG16L2, TENT5A, MT-CO1, PPIB, SLC40A1, LRPAP1,
P2RY2, ADGRL3, RGS18, RPS6KA2, CD24, RPL7P45, IGLL1, MANF, CD302, SRGN, SESN3, OR9A4, MDK, TRGC1, PDE6H, HSPG2, KLF7, TM6SF1, HSP90B1, IGFBP7, RET, SPARC, MYB, FCGRT, MT-ND4L,
TMEM150A, GM2A, SLC22A4, FBLN5, NXF3, CLC, PRG2, ALDH3B1, SSR4, ALOX12P2, RAB5B, CTSF, LY75, MICALL2, FRY, CERKL, C1QTNF4, VEGFA, PKNOX2, CTB-133G6.1, ZFP36L2, MTRNR2L8, LRRC37A15P, CRELD2, TRPS1,
LYST, MFAP4, UBE2W, SYNGR1, LPO, PLD3, LMO2, BMS1P17, MGAT4A, AP5B1, MTATP6P1, H6PD, MT-CO2, SLC26A2, SOWAHD, S100A9, GRN, HOMER3, LRMDA, ANKRD13D, ARSA, SH3BGRL3, C1RL, AGT, KBTBD11,
ICOSLG, GAPT, CLEC5A, NUCB2, ANXA3, CLDN18, TMEM170B, RAB3D, AC011330.5, CD68, CITED2, CSF3R, SPDYE11, MSRB3, PAK3, RABAC1, MANBA, PLEK, SETX, P4HB, SPI1, TPP1, TRH, CUX2, DUX4L25,
ALDH1L2, CH507-9B2.1, SAT1, CTD-2192J16.17, CLEC12A, SUMO1P3, LAPTM5, PLD4, ARHGAP4, RNASE2, DHRS9, MAP3K8, CFD, RP11-295K3.1, CD82, C3AR1, AC243687.1, VPS8, SLC2A5, SDF2L1, PLD1, VLDLR, ORAI3, RASGRP2, AFF2,
RPGR, ZNF862, RGCC, CNIH4, AL513122.1, TRERF1, TMCO5B, MT-CYB, TIMP1, FBN1, MT-ND4, IRX3, FNDC3B, PXK, AZU1, MGAM, LAIR1, HSPA5, ATP11B, ABCA2, ACACB, VSIG4, CAPN3, SPDYE9, PIK3R1,
ZEB2, MEGF6, PLPPR3, RP11-1415C14.3, DMXL2, TNFAIP8, CLEC11A, CALR, TLR2, RHOU, PLB1, NPW, HGF, GRK2, ALDOC, SYTL2, NPC2, SPATA31F1, PIWIL4, SUCO, COL23A1, TRIB1, GXYLT2, ZNF438, SLC15A2

Down-regulated or lower (250):
ACOT7, ADAM28, AKR1B1, ARHGAP11A, ARHGAP25, ARHGEF3, ARID5B, ARPC1A, ASF1B, ASH2L, ASPM, AURKA, B3GALNT1, BIN1, BIRC5, BUB1, BUB1B, CAVIN1, CCNA2, CCNB1, CCNB2, CCNF, CD109, CD200, CD226,
CD34, CD44, CD48, CD69, CD93, CDC20, CDC25A, CDC25B, CDC45, CDC6, CDCA2, CDCA5, CDCA8, CDK1, CENPA, CENPE, CIP2A, CKAP2L, CKB, CKS1B, CLSPN, CNST, CYTL1, DAPK1, DEPDC1,
DEPDC1B, DIAPH3, DLGAP5, DNA2, DTL, DUSP6, E2F7, ERAP2, ERCC6L, ERH, ESAM, ESPL1, EXO1, FAM117A, FANCD2, FANCI, FEN1, FLT1, FOXM1, FPR2, GAD1, GATA2, GIMAP6, GINS1, GINS2,
GMNN, H1-2, H1-3, H1-4, H1-5, H2AC11, H2AC12, H2AC13, H2AC14, H2AC16, H2AC17, H2AC18, H2AC20, H2AC21, H2AC4, H2AC6, H2AC7, H2AC8, H2AX, H2AZ1, H2BC10, H2BC11, H2BC12, H2BC12L, H2BC13,
H2BC14, H2BC17, H2BC18, H2BC3, H2BC4, H2BC5, H2BC6, H2BC7, H2BC8, H2BC9, H3C1, H3C10, H3C11, H3C12, H3C13, H3C14, H3C15, H3C2, H3C3, H3C4, H3C7, H3C8, H3P6, H4C1, H4C11,
H4C13, H4C14, H4C2, H4C4, H4C5, H4C6, H4C8, H4C9, HELLS, HJURP, HMMR, HSPE1, ICAM3, IFI16, IKZF2, IL18R1, IL2RG, IL4R, IQGAP2, IQGAP3, JCAD, KCTD12, KIF11, KIF14, KIF15,
KIF18B, KIF20A, KIF23, KIF2C, KIF4A, KIFC1, KNL1, LIG1, LIN28B, LMNB1, LYN, MAD2L1, MAST4, MCM10, MCM2, MEF2C, MELK, MFNG, MKI67, MMP25, MTSS1, MYBL2, MZT1, NCAPG, NCAPG2,
NCAPH, NDC80, NEK2, NET1, NFATC2, NHSL2, NME1, NME1-NME2, NT5DC2, NUF2, NUSAP1, PAG1, PBK, PDZD2, PECAM1, PEDS1-UBE2V1, PLCH1, PLK1, PLK4, POGLUT3, POU4F1, PPP1R16B, PRDM8, PRR11, PSMC1P1,
PTPRCAP, PTTG1, RAB27B, RAD54L, RANBP1, RCBTB2, RFC3, RGPD6, RP1-34B20.21, RP11-343C2.11, RRM2, S100A4, SAPCD2, SHANK3, SIGLEC12, SKA2, SKA3, SLA2, SLC2A3, SLC44A2, SMC4, SNRPB, SPAG5, SRP9P1, ST8SIA6,
STAB1, STK32B, STYXL2, TACC3, TAL1, THSD1, TIMELESS, TNIK, TOP2A, TPX2, TRIM8, TROAP, TRPM2, TSHZ3, TTK, TUBB6, TYMS, UBE2C, UBE2S, UHRF1, VAV3, ZBTB8A, ZMYND8, ZNF521, ZWINT

Set: Taf1 Ae Driven Leukemogenesis GSE100446 1
Study: GSE100446
